# Ropivacaine (hydrochloride monohydrate)_HOP62

Organism: Homo sapiens
Source: Harmonizome dataset Tahoe Therapeutics Tahoe 100M Perturbation Atlas
Set type: drug perturbation
Association: gene-drug perturbation associations by differential expression of gene following drug perturbation
Measurement: gene expression by RNA-seq

Ropivacaine (hydrochloride monohydrate) perturbation in HOP62 cell line (Tahoe Therapeutics)

Increased expression (100):
COL5A1, ENO1, CD44, CALM1, HSP90AA1, KCNMA1, GBE1, TMSB10, MAP4K4, MCL1, POTEF, HMGA2, FLNB, TNS1, MLPH, COL6A3, RRM2, PITPNC1, FLNA, G0S2, ITGA2, NAV1, KIAA1549L, VEGFC, AXL,
TRIO, ACTN4, PHLDA1, AHNAK, ASAP2, UBC, PLOD2, EMP1, ZNF638, DCBLD2, P4HB, SIPA1L3, RPS27A, MSN, TPM3, EEF2, SEPTIN9, DOCK5, ANGPTL4, MAP1B, COL7A1, RAD51B, CRIM1, PDIA4, ATP2B4,
DIAPH3, CD59, PTK2, MYO1D, NIBAN2, ZBTB38, NCOR2, NALF1, TBC1D5, SPOCK1, PRKCA, LDHA, KCNQ5, SFPQ, DNAJC5, ZNF185, SMAD3, RABGAP1L, CALR, IL11, ANTXR1, RPS3, HMGA1, DIAPH1, PRKDC,
MPRIP, WWOX, CEP112, CAP1, SVIL, MYO1E, ENO2, HSP90AB1, DEK, MMP14, BICD1, SYNE2, EXOC4, UACA, SPSB1, MARCHF3, PFKFB4, CCND1, ANKRD36C, H6PD, SH3KBP1, LAMB3, CDC42BPA, ETS1, TPI1

Decreased expression (100):
- GAPDH (glyceraldehyde-3-phosphate dehydrogenase)
- HSPA5 (heat shock protein family A (Hsp70) member 5)
- CDH13 (cadherin 13)
- ERRFI1 (ERBB receptor feedback inhibitor 1)
- FN1 (fibronectin 1)
- IGF2 (insulin like growth factor 2)
- VIM (vimentin)
- RPL35A (ribosomal protein L35a)
- ELL2 (elongation factor for RNA polymerase II 2)
- GOLGA4 (golgin A4)
- FNDC3B (fibronectin type III domain containing 3B)
- VCL (vinculin)
- RPS6 (ribosomal protein S6)
- EGR1 (early growth response 1)
- RPLP1 (ribosomal protein lateral stalk subunit P1)
- PTMA (prothymosin alpha)
- CANX (calnexin)
- ITGB1 (integrin subunit beta 1)
- LOX (lysyl oxidase)
- RAI14 (retinoic acid induced 14)
- RRBP1 (ribosome binding protein 1)
- P4HA2 (prolyl 4-hydroxylase subunit alpha 2)
- WDR45B (WD repeat domain 45B)
- GNAS (GNAS complex locus)
- ERO1A (endoplasmic reticulum oxidoreductase 1 alpha)
- SETD5 (SET domain containing 5)
- SPARC (secreted protein acidic and cysteine rich)
- GLIS3 (GLIS family zinc finger 3)
- NECTIN2 (nectin cell adhesion molecule 2)
- MT2A (metallothionein 2A)
- SPAG9 (sperm associated antigen 9)
- YWHAZ (tyrosine 3-monooxygenase/tryptophan 5-monooxygenase activation protein zeta)
- RBMS3 (RNA binding motif single stranded interacting protein 3)
- ANKRD11 (ankyrin repeat domain 11)
- EIF1 (eukaryotic translation initiation factor 1)
- TUBB6 (tubulin beta 6 class V)
- GLG1 (golgi glycoprotein 1)
- TNNC1 (troponin C1, slow skeletal and cardiac type)
- NDRG1 (N-myc downstream regulated 1)
- P4HA1 (prolyl 4-hydroxylase subunit alpha 1)
- RBPJ (recombination signal binding protein for immunoglobulin kappa J region)
- RPL34 (ribosomal protein L34)
- TENM2 (teneurin transmembrane protein 2)
- MT1X (metallothionein 1X)
- MAP4 (microtubule associated protein 4)
- RAB2A (RAB2A, member RAS oncogene family)
- KPNB1 (karyopherin subunit beta 1)
- LCORL (ligand dependent nuclear receptor corepressor like)
- NGLY1 (N-glycanase 1)
- TPT1 (tumor protein, translationally-controlled 1)
- PDIA3 (protein disulfide isomerase family A member 3)
- APBB2 (amyloid beta precursor protein binding family B member 2)
- SEC31A (SEC31 homolog A, COPII component)
- CBFA2T2 (CBFA2/RUNX1 partner transcriptional co-repressor 2)
- CLMP (CXADR like cell adhesion molecule)
- CD109 (CD109 molecule)
- RAB1A (RAB1A, member RAS oncogene family)
- IGFBP3 (insulin like growth factor binding protein 3)
- WNK1 (WNK lysine deficient protein kinase 1)
- SLC5A3 (solute carrier family 5 member 3)
- JMJD1C (jumonji domain containing 1C)
- TAS2R14 (taste 2 receptor member 14)
- NFAT5 (nuclear factor of activated T cells 5)
- USP3 (ubiquitin specific peptidase 3)
- BHLHE40 (basic helix-loop-helix family member e40)
- IGF1R (insulin like growth factor 1 receptor)
- SDK1 (sidekick cell adhesion molecule 1)
- QKI (QKI, KH domain containing RNA binding)
- FAM13A (family with sequence similarity 13 member A)
- MORF4L2 (mortality factor 4 like 2)
- MAP3K2 (mitogen-activated protein kinase kinase kinase 2)
- TGFBI (transforming growth factor beta induced)
- CADM1 (cell adhesion molecule 1)
- ALDH1A3 (aldehyde dehydrogenase 1 family member A3)
- MAML3 (mastermind like transcriptional coactivator 3)
- MARK3 (microtubule affinity regulating kinase 3)
- GNB1 (G protein subunit beta 1)
- RAD21 (RAD21 cohesin complex component)
- HDLBP (high density lipoprotein binding protein)
- APOLD1 (apolipoprotein L domain containing 1)
- ANKUB1 (ankyrin repeat and ubiquitin domain containing 1)
- TRAM1 (translocation associated membrane protein 1)
- UBE2E2 (ubiquitin conjugating enzyme E2 E2)
- IER3 (immediate early response 3)
- FAM162A (family with sequence similarity 162 member A)
- MATR3 (matrin 3)
- UGCG (UDP-glucose ceramide glucosyltransferase)
- EXT1 (exostosin glycosyltransferase 1)
- COPB2 (coat protein complex I subunit beta 2)
- RICTOR (RPTOR independent companion of MTOR complex 2)
- EEF1A1 (eukaryotic translation elongation factor 1 alpha 1)
- RTN4 (reticulon 4)
- RPL19 (ribosomal protein L19)
- TAOK1 (TAO kinase 1)
- AFF4 (ALF transcription elongation factor 4)
- HELZ (helicase with zinc finger)
- TMEM165 (transmembrane protein 165)
- NAMPT (nicotinamide phosphoribosyltransferase)
- FOXJ3 (forkhead box J3)
- STRN3 (striatin 3)
